Penciclovir-1200 mg/kg in Corn Oil-Rat-Kidney-3d
Rattus norvegicus, Enrichr library DrugMatrix

Set type: genes differentially expressed in rat or human cells and tissues after a compound
Resource: https://ntp.niehs.nih.gov/drugmatrix/

Up-regulated or higher (284):
Plpp3, Stx7, Espn, Tcf12, Lman1, Enpp2, Stat3, C1qa, Clcn1, Myo9b, Glod5, Uty, Selenow, Tle5, Hddc2, Tmed9, Banf1, Txnip, Ccdc86, Tpp1, Abcc1, Rin2, Tcf4, Hip1, Mtarc2,
Smtn, Tob2, Rab2b, Tsn, Lsm10, Stt3b, Cisd2, Mxd4, Yme1l1, Atp2b1, Tcp1, Atp6v1c1, Manba, Mpp1, Popdc2, Slc17a5, Cdk19, Jup, Rnf166, Hrg, Ppp3ca, Adora3, Mrpl18, Tnpo3, Hectd1,
Mtdh, Clp1, Bckdhb, Rpp14, Srrm2, Palm2akap2, Galm, Klhl42, Emc10, Kmt2e, Znrf1, Psmd4, Cnot2, Pyroxd2, Cd47, Rhog, Adap2, Canx, Abcc4, Kdm5b, Cul3, Ube2b, Ipmk, Csad, Vps51,
Mtrf1l, Cpne3, Ints13, Usp2, Sptlc1, Cyp4a8, S100a9, Uap1l1, Prlr, Creg1, Pdia3, Ak3, Oxr1, Galnt2, Spon1, Pxmp4, LOC682217, Cdc42, Sc5d, Ddx24, Wbp2, Hnrnpa1, Chd4, Fmo1, Pals1,
Trrap, Lamp2, Npm1, C1qb, Plau, Wdfy1, Tor1aip1, Dst, Mapk6, Cpd, Dhrs3, Hand1, Vdr, Ctss, Isyna1, Ctsl, Tnf, Enpep, Gsta2, Ppp4r3a, Pcmtd2, Bmpr2, Gpatch8, Camk2n1, Lrp6,
Casr, Sert1, Hp, Mrpl46, Baat, Arhgef12, Clpx, Lamp1, Mrpl45, Nup214, Inhbe, Hmga2, Klf6, Nr2f2, Nlgn2, Swi5, Pabir1, Slc22a12, Ipo7, Rtl8a, Irf2bpl, Brd2, Igfbp3, Camk2g, Rai14,
Serpini2, Magt1, Pdpk1, Wipf1, Map3k12, Acsl1, Ddx6, Mgat3, Rassf5, Med1, Tsc22d4, Slc4a4, Abi1, Rcor1, Rabl6, Sars1, Dao, Cyp26b1, Sertad2, Alpk3, Atp6v1a, Mgll, Tns1, Cideb, Cavin1,
Ndufb11, Vezf1, Kmt5a, Msl2, Acsf3, Zfp462, Ybx1, Dapk1, Add3, Mrps5, Secisbp2l, Wdr37, Gnptg, Maf, Apoc1, Cxxc5, Dgkg, Bcr, Rab8b, RGD1561181, Utp3, Tacr1, Anp32a, Eps8, C1qc,
Mtmr9, Mef2a, Chst10, Slk, Apoe, Pum1, Psma4, Tmed7, Rhoa, Mmp2, Tyrobp, Itm2c, Pck1, Ahdc1, Zeb1, Zfp354a, Pdlim5, Klf9, Klf7, Rbmx, Capn15, Copz1, Pgap2, Fndc3b, Xylb,
Hipk2, Eif3a, Tm9sf1, Rbm25l1, Ednrb, Ankrd10, Echs1, Alcam, Wbp1l, Syt17, Ccnt2, Dcn, Ces1c, Clic2, Adipor2, Desi2, Cd63, Gapvd1, Ppp1r1a, Zbtb7a, Atp6ap2, Phf21a, Cp, Scn4a, Trim28,
Top1, Nt5e, Gstt3, Vapb, Bmpr1a, Agtrap, Gpr21, Loxl2, Rbsn, Use1, Avpr2, Cdc50a, Pecr, Pts, Ammecr1l, Acta2, Asxl1, Tspyl4, Plagl1, Gda, Ndel1, Ghdc, Pigr, Mrpl28, Nfib,
Rbms3, Csde1, Mrpl43, Thada, Faap24, Rnls, Septin4, Nptxr, Nf1

Down-regulated or lower (316):
Aadat, Abhd17c, Acaa1b, Acaa2, Acadm, Acat1, Acox1, Acsm2, Acss2, Adi1, Adss2, Auh, Aifm1, Akr1a1, Akr7a3, Aldh6a1, Amfr, Ankrd13c, Anxa1, Araf, Arf4, Arid2, Arl8b, Arpc1a, Aspa,
Atp5f1a, Atp5f1c, Atp5f1d, Atp5mc1, Atp5mc3, Atp5mf, Atp5po, Atp6v0e2, Atp6v1f, Bcap31, Bdh2, Bkgd, Bola3, Bri3, Btf3, Btg2, Bud31, C18h18orf32, Calb1, Calm3, Calml4, Cd74, Cela1, Chchd3, Ciao2a,
Cib1, Cltc, Cltrn, Cmbl, Cmpk1, Cndp1, Cnn3, Coa5, Col4a5, Col6a3, Commd8, Comt, Cotl1, Cox7a2l, Cox7b, Crat, Cryab, Crym, Cryz, Cstb, Cxcl12, Cyb5a, Cycs, Dcxr, Decr1,
Defb1, Degs1, Dhrs1, Dio1, Dram2, Dstn, Eef1b2, Egf, Ehd1, Ehhadh, Eif3h, Eif4a1, Eif4g2, Epcam, Ephx2, Esd, Ethe1, Ezr, Fahd2a, Fam20c, Fbln5, Fbp1, Fbxw5, Fh, Fmc1,
Fn3k, Fos, Fth1, Furin, Fxyd2, G0s2, G6pc1, Gabarap, Gal, Galnt11, Gatm, Gclc, Gclm, Gdi2, Ggh, Glb1, Glul, Glyatl2, Gnb1, Gpx3, Grhpr, Grpel1, Gspt1, Gsta3, Gstp1,
Haao, Hadh, Hao2, Hexa, Hibadh, Higd2a, Hmgn1, Hnrnpk, Hnrnpm, Hsbp1, Hsd11b2, Hspa8, Hspe1, Iah1, Id3, Inmt, Junb, Kank1, Kcna2, Kdelr2, Kgd4, Khk, Kiaa1191, Pnp, Krt7,
Lactb2, Lamtor2, Ldha, Ldhal1, Ldhb, LOC302085, LOC690109, Lrpap1, Ltap1, Lypla1, Manf, Marchf6, Mcrip2, Mdh2, Mgst1, Mif, Mpc1, Mrfap1, Mrpl15, Mrpl41, Mrpl53, Mrps23, Mrps33, Mrps35, Msrb1,
Mtmr11, Mtx2, Myh9, Ncbp1, Ndfip1, Ndrg1, Ndufa10l1, Ndufa3, Ndufa5, Ndufb5, Ndufb7, Ndufb8, Ndufs2, Ndufv2, Nherf1, Nit1, Nit2, Nme2, Nnt, Nrep, Nubp1, Nudt4, Oplah, Osgin1, Oxa1l,
Pacc1, Pah, Park7, Pbld1, Pcbp1, Pex5, Pfdn5, Phpt1, Pitpnb, Plac8, Plbd2, Plpbp, Plpp2, Ppp2ca, Ppp2cb, Prdx1, Prph, Psat1, Psma5, Psmb3, Psmb7, Psph, Ptcd3, Ptpn11, Pttg1ip,
Rab11a, Rab29, Rab5if, Ran, Rbbp7, Rbis, Rbm39, Rbp1, Ren, Rexo2, RGD1564906, Rida, Rnasek, Rnaset2, Rpl23, Rpl29, Rpl32, Rpl39, Rps10, Rps11, Rps15, Rps17, Rps20, Rps3a, Rps6,
Rpsa, RT1-Da, Rtcb, Scoc, Sdf4, Sdhb, Sdhd, Sec31a, Selenbp1, Selenof, Sephs2, Slc19a1, Slc22a1, Slc22a18, Slc22a2, Slc25a10, Slc37a4, Slc3a1, Smim7, Snrpb, Snw1, Snx3, Sod1, Sostdc1, Sparc,
Srsf5, Ssr2, Stmn1, Sub1, Tagln2, Taldo1, Tardbp, Tbca, Tbce, Tff3, Tgm2, Tgoln2, Thnsl2, Timm10, Tm9sf2, Tmed2, Tmem14c, Tpcn1, Tpt1, Trap1, Trappc1, Tsc22d1, Tst, Tubb4b, Txn1,
Ubl3, Ugdh, Ugp2, UGT1A6, Umod, Upb1, Uqcrc2, Uqcrh, Vdac3, Vegfa, Vkorc1, Washc3, Wdr1, Wfdc2, Zfand6, Zfp36l1
